Gene set: LJP006 HA1E 24H-AZD-5438-10
Species: Homo sapiens
Database: Enrichr library LINCS L1000 Chem Pert
Set type: genes differentially expressed after treatment with a drug or compound
Resource: https://clue.io/

Up-regulated or higher (210):
A2M, ABCA1, ACKR3, ACP5, ADAMDEC1, ADD3, ADGRF5, ADH1B, ADIRF, ALDH5A1, ANGPTL2, APOE, AQP1, ARHGAP25, ARHGAP32, ASPN, BCL11A, BHLHE41, BLNK, C1QA, C1QB, C3, CA2, CADM1, CAMK2N1,
CASP1, CCL20, CCL4, CCL8, CCRL2, CD302, CD40, CD44, CD74, CD9, CDC50B, CERS6, CFD, CFI, CHI3L1, CHST1, CILP, CLEC10A, CLEC2B, CLIC2, COL11A1, COL1A2, COL21A1, COL3A1, COL5A2,
COL6A1, COL6A2, COL6A3, COLEC12, CP, CPB1, CPE, CSTA, CTSC, CTSK, CTSZ, CXADR, CXCL10, CXCL13, CXCL9, CXCR4, CYBB, CYP26A1, DCN, DDR2, DENND1B, DHRS3, DKK3, DPT, DTX4,
DUSP4, EGFL6, EGR1, ENPP2, EPCAM, EPHX1, ERBB4, EXPH5, F13A1, FCGR1BP, FEZ1, FLT1, FRY, FXYD3, GAGE3, GLUL, GNLY, GPM6A, GPM6B, GPNMB, GPRASP1, GSAP, GUCY1A1, GUSBP3, H1-2,
H2BC21, HES1, HGF, HLA-DPA1, HLA-DQA1, HSD11B1, HTRA1, IDO1, IDS, IFITM1, IGFBP5, IGL, IGSF6, IL13RA2, IRF6, ITFG1, ITM2A, JAG1, KCNJ2, LAMA4, LAMP2, LAMP3, LDOC1, LRRC17, LTBP1,
LYZ, MAGI2, MAN1A1, MAN1C1, MAN2A1, MAOA, MFAP2, MMP12, MMP9, MXRA5, MYRF, NCF2, NID1, NMU, NR4A2, NTS, P2RX5, PARM1, PCLO, PCOLCE, PCOLCE2, PDE4A, PDGFRA, PEG3, PLLP,
PLTP, PLVAP, PPP1R16B, PRKAR2B, PRSS16, PTN, PTPRC, RARRES2, RBP4, RCAN2, RGCC, RGS16, RGS5, RNASET2, RNF128, RUNX1T1, S100A8, SAT1, SCG5, SCGB2A1, SCPEP1, SELENOP, SERPINA1, SERPINF1, SERPING1,
SFRP4, SLAMF8, SLC38A1, SLC6A8, SPARCL1, SPDEF, SPINT2, SPRY1, SSPN, STC1, SULF1, TCF4, TF, THBS2, TIMP1, TIMP3, TMEM158, TMEM231, TMEM45A, TMT1A, TPD52, TRIM2, TWIST1, TYROBP, VAMP2,
VNN1, VSNL1, VTCN1, WFDC2, XIST, ZNF264, ZNF331, ZNF423, ZNF91, ZSCAN18

Down-regulated or lower (60):
- ABL1 (ABL proto-oncogene 1, non-receptor tyrosine kinase)
- ALCAM (activated leukocyte cell adhesion molecule)
- ARPC5L (actin related protein 2/3 complex subunit 5 like)
- ASCC3 (activating signal cointegrator 1 complex subunit 3)
- AURKA (aurora kinase A)
- C6orf62 (chromosome 6 open reading frame 62)
- CCNA2 (cyclin A2)
- CDH2 (cadherin 2)
- CKS2 (CDC28 protein kinase regulatory subunit 2)
- CRISPLD2 (cysteine rich secretory protein LCCL domain containing 2)
- CSRP1 (cysteine and glycine rich protein 1)
- CYP1B1 (cytochrome P450 family 1 subfamily B member 1)
- DKK1 (dickkopf Wnt signaling pathway inhibitor 1)
- DLC1 (DLC1 Rho GTPase activating protein)
- DNAJB1 (DnaJ heat shock protein family (Hsp40) member B1)
- DNAJC9 (DnaJ heat shock protein family (Hsp40) member C9)
- FHL2 (four and a half LIM domains 2)
- FZD7 (frizzled class receptor 7)
- GRSF1 (G-rich RNA sequence binding factor 1)
- HMGCS1 (3-hydroxy-3-methylglutaryl-CoA synthase 1)
- HMOX1 (heme oxygenase 1)
- HOXA10 (homeobox A10)
- HOXA5 (homeobox A5)
- HOXC6 (homeobox C6)
- HSPA8 (heat shock protein family A (Hsp70) member 8)
- JPT1 (Jupiter microtubule associated homolog 1)
- KRT10 (keratin 10)
- KRT7 (keratin 7)
- LDLR (low density lipoprotein receptor)
- MARCKS (myristoylated alanine rich protein kinase C substrate)
- MET (MET proto-oncogene, receptor tyrosine kinase)
- MRPS2 (mitochondrial ribosomal protein S2)
- MSMO1 (methylsterol monooxygenase 1)
- MYBPC1 (myosin binding protein C1)
- PARP2 (poly(ADP-ribose) polymerase 2)
- PCNA (proliferating cell nuclear antigen)
- PFKP (phosphofructokinase, platelet)
- PHB1 (prohibitin 1)
- PLK1 (polo like kinase 1)
- POP4 (POP4 ribonuclease P/MRP subunit)
- PSMG1 (proteasome assembly chaperone 1)
- RPL36AL (ribosomal protein L36a like)
- RPS11 (ribosomal protein S11)
- SACS (sacsin molecular chaperone)
- SLC16A3 (solute carrier family 16 member 3)
- SLC7A1 (solute carrier family 7 member 1)
- SPTLC2 (serine palmitoyltransferase long chain base subunit 2)
- SYNCRIP (synaptotagmin binding cytoplasmic RNA interacting protein)
- TBC1D4 (TBC1 domain family member 4)
- TIMM9 (translocase of inner mitochondrial membrane 9)
- TPM1 (tropomyosin 1)
- TRAPPC3 (trafficking protein particle complex subunit 3)
- TUBB2A (tubulin beta 2A class IIa)
- TUBB3 (tubulin beta 3 class III)
- TUBB4B (tubulin beta 4B class IVb)
- UAP1 (UDP-N-acetylglucosamine pyrophosphorylase 1)
- UBE2S (ubiquitin conjugating enzyme E2 S)
- UGCG (UDP-glucose ceramide glucosyltransferase)
- USP1 (ubiquitin specific peptidase 1)
- XBP1 (X-box binding protein 1)
